Set: CPC008 A375 6H-kuc104220 kuc104220n-10.0
Species: Homo sapiens
Database: Enrichr library LINCS L1000 Chem Pert
Set type: genes differentially expressed after treatment with a drug or compound
Resource: https://clue.io/

Up-regulated or higher (17):
- AASS (aminoadipate-semialdehyde synthase)
- ALDOB (aldolase, fructose-bisphosphate B)
- APBB2 (amyloid beta precursor protein binding family B member 2)
- ASGR2 (asialoglycoprotein receptor 2)
- CD55 (CD55 molecule (Cromer blood group))
- CDHR1 (cadherin related family member 1)
- CEP97 (centrosomal protein 97)
- DNAH17 (dynein axonemal heavy chain 17)
- ERLIN1 (ER lipid raft associated 1)
- HADHA (hydroxyacyl-CoA dehydrogenase trifunctional multienzyme complex subunit alpha)
- HEG1 (heart development protein with EGF like domains 1)
- KATNA1 (katanin catalytic subunit A1)
- KCNMA1 (potassium calcium-activated channel subfamily M alpha 1)
- PRPF18 (pre-mRNA processing factor 18)
- PTK2B (protein tyrosine kinase 2 beta)
- SYNGR3 (synaptogyrin 3)
- ZNF329 (zinc finger protein 329)

Down-regulated or lower (12):
ADGRL4 FOSL1 FSD1 ZXDB ARHGAP25 ENDOU CLCN7 HAVCR1 DPF2 PATJ ALDH7A1 KIF5C
